Gene set: CPC019 MCF7 6H-BRD-A47832959-10.0
Species: Homo sapiens
Database: Enrichr library LINCS L1000 Chem Pert
Set type: genes differentially expressed after treatment with a drug or compound
Resource: https://clue.io/

Up-regulated or higher (64):
- ADAR (adenosine deaminase RNA specific)
- ADCYAP1 (adenylate cyclase activating polypeptide 1)
- AGO2 (argonaute RISC catalytic component 2)
- AHCYL2 (adenosylhomocysteinase like 2)
- ALDH3B1 (aldehyde dehydrogenase 3 family member B1)
- ANXA11 (annexin A11)
- AOX1 (aldehyde oxidase 1)
- AQP1 (aquaporin 1 (Colton blood group))
- AQP8 (aquaporin 8)
- ARL3 (ARF like GTPase 3)
- ARRB2 (arrestin beta 2)
- ASAH1 (N-acylsphingosine amidohydrolase 1)
- ATXN10 (ataxin 10)
- AURKA (aurora kinase A)
- BRD3OS (BRD3 opposite strand)
- C2 (complement C2)
- CAPZB (capping actin protein of muscle Z-line subunit beta)
- CAT (catalase)
- CCDC15 (coiled-coil domain containing 15)
- CDC42EP1 (CDC42 effector protein 1)
- CDK13 (cyclin dependent kinase 13)
- CDKN2A (cyclin dependent kinase inhibitor 2A)
- CFH (complement factor H)
- CLEC16A (C-type lectin domain containing 16A)
- CTRB2 (chymotrypsinogen B2)
- CUL4A (cullin 4A)
- DDX52 (DExD-box helicase 52)
- DHRS12 (dehydrogenase/reductase 12)
- DICER1 (dicer 1, ribonuclease III)
- DMTN (dematin actin binding protein)
- DPM2 (dolichyl-phosphate mannosyltransferase subunit 2, regulatory)
- E2F3 (E2F transcription factor 3)
- EPB41L3 (erythrocyte membrane protein band 4.1 like 3)
- GAPDH (glyceraldehyde-3-phosphate dehydrogenase)
- GNAI3 (G protein subunit alpha i3)
- GOLGA2 (golgin A2)
- GPRASP3 (G protein-coupled receptor associated sorting protein family member 3)
- GTF2H2B (general transcription factor IIH subunit 2B (pseudogene))
- HADHA (hydroxyacyl-CoA dehydrogenase trifunctional multienzyme complex subunit alpha)
- HSPH1 (heat shock protein family H (Hsp110) member 1)
- IFNA2 (interferon alpha 2)
- IL6ST (interleukin 6 cytokine family signal transducer)
- IPO9 (importin 9)
- JPT2 (Jupiter microtubule associated homolog 2)
- KANSL2 (KAT8 regulatory NSL complex subunit 2)
- KAT7 (lysine acetyltransferase 7)
- KHDRBS3 (KH RNA binding domain containing, signal transduction associated 3)
- KIAA0485
- MELK (maternal embryonic leucine zipper kinase)
- MTCL1 (microtubule crosslinking factor 1)
- MVB12B (multivesicular body subunit 12B)
- NEU2 (neuraminidase 2)
- NR0B1 (nuclear receptor subfamily 0 group B member 1)
- NR0B2 (nuclear receptor subfamily 0 group B member 2)
- NUBP2 (NUBP iron-sulfur cluster assembly factor 2, cytosolic)
- PIGH (phosphatidylinositol glycan anchor biosynthesis class H)
- PKP3 (plakophilin 3)
- PLPBP (pyridoxal phosphate binding protein)
- PLS1 (plastin 1)
- PMAIP1 (phorbol-12-myristate-13-acetate-induced protein 1)
- PRPF4 (pre-mRNA splicing tri-snRNP complex factor PRPF4)
- PRY (PTPN13 like Y-linked)
- SIRT3 (sirtuin 3)
- ZC3H7B (zinc finger CCCH-type containing 7B)

Down-regulated or lower (23):
ADCY9, AFM, ARHGAP35, ASAP3, ASIC2, BIRC5, BMP1, CASP10, CCDC33, CCDC40, CSNK1A1, CTDP1, DIMT1, ESRRA, FGA, GAPVD1, GOSR1, HNF4A, HSD17B12, LHFPL6, NQO2, VPS28, ZNF821
